Gene set: BRD-K21680192_mitoxantrone_HT29_24_h_3.33_um
Species: Homo sapiens
Database: Harmonizome dataset LINCS L1000 CMAP Signatures of Differentially Expressed Genes for Small Molecules
Set type: small molecule perturbation
Association: gene-small molecule associations by differential expression of gene following small molecule perturbation
Measurement: gene expression by L1000 assay

Increased expression (264):
1060P11.3, ABCA1, ABCC5, ACAA1, ACKR3, ADGRG2, ADH1B, ALDOC, APLP2, APOLD1, AQP3, ARHGAP29, ASS1, ATF3, ATG2A, ATMIN, ATP1B3, BAG3, BAMBI, BMP7, BNIP3L, BRD2, CALCOCO1, CASP7, CCL18,
CCL21, CCN1, CCN2, CCNE2, CCNG2, CD163, CD52, CD59, CD9, CDH11, CDKN1A, CDKN1C, CEMIP, CES1, CFB, CHI3L1, CHMP1B, CITED2, CLGN, CLIC5, CLU, CMAHP, COL11A1, COXFA4L2, CPM,
CRABP1, CRIP1, CRY1, CSRP2, CTNNAL1, CTR9, CTSK, CTSL, CTSV, CXCL13, CXCR4, CYB5R2, CYBA, CYFIP2, CYP1B1, CYP26B1, DDB2, DDX3Y, DECR1, DERL1, DNAJB9, DSP, DUSP1, DUSP6, DYNLT3,
EIF1AY, EMC3, EMP1, EMP3, ENO2, EPB41L2, EPM2AIP1, EVI2B, FAM117A, FCMR, FGF9, FOXO4, FUCA1, FZD6, FZD7, GADD45B, GAGE3, GAS1, GLA, GLRX, GLS, GLUL, GNAS, GOLGA8A, GPX3,
GRINA, GTF2B, GULP1, H1-2, H2AC11, H2AC25, H2AC8, H2BC12, H2BC12L, H2BC5, H2BC8, H3C10, H4C8, HECA, HERC5, HES1, HEXIM1, HEY1, HLA-DQA1, HLA-DQB1, HLA-F, HOXA5, HOXC6, HSP90B1, HSPA1A,
HSPH1, HTATIP2, ID2, IDS, IER5, IFI6, IFITM1, IFT25, IGFBP4, IL6, IRF7, IRS2, ISG20, KDM3A, KLHL24, KRT17, KRT7, KYNU, LBH, LEF1, LMO3, LPIN1, LYPD1, MAF, MAFB,
MAGEA1, MAGEA12, MAGEA3, MAGEA6, MAP1LC3B, MARCO, MBD4, MCOLN1, MDK, MERTK, MICB, MIR22HG, MMP10, MMP12, MS4A4A, MT2A, MTSS1, MXI1, NCF2, NDRG1, NEU1, NPC2, NPTX2, OAT, OSR2,
P4HA1, P4HA2, PDCD6, PDHX, PEG10, PHF1, PIK3R3, PINK1, PLA2G15, PLCG2, PLIN2, PLK2, PMAIP1, PMEL, PMP22, PNMA2, POU2AF1, PRAF2, PRSS23, PSMB8, PSMB9, PTN, RAE1, RAP2A, RARRES1,
RASGRP1, RB1CC1, RBBP6, RECQL, RETREG2, RNF103, RNF113A, RNMT, RPS4Y1, RRAGD, RUNX3, S100A7, S100A8, S100A9, SAT1, SCPEP1, SDCBP, SECISBP2L, SELENOP, SEPHS2, SERINC1, SFN, SLC1A1, SLC25A4, SLC38A2,
SLC67A1, SLC6A8, SNAI2, SNAPC1, SOCS1, SOD2, SPAG4, STC1, STXBP2, TAP1, TFAP2C, THBS1, TIGAR, TIMP3, TKTL1, TMEM158, TMEM45A, TMSB15A, TPP1, TRAM1, TRIB2, TRIM38, TSC22D3, TSPAN3, TSPAN4,
TSPYL2, TSPYL5, TUFT1, TWIST1, TXNIP, UBE2A, UBE3B, UCP2, VAT1, VEGFA, WDR45, WFDC2, YPEL5, ZNF12

Decreased expression (237):
AARS1, ABCE1, ABLIM1, ABR, ACACA, ACP3, ACTN1, AGR2, AHNAK, AK4, AKR1B10, AKR1C3, ALDH18A1, ALDH1A1, ALDH2, AMD1, AMMECR1, ANGPT1, ANP32A, ANXA1, ANXA10, ANXA3, ANXA7, AP2B1, AQP1,
ASCC3, ASNS, AUTS2, C1QBP, CA1, CA12, CA2, CAPN6, CBS, CCNA2, CCND2, CCNF, CDC42, CDCA4, CDH1, CDKN2A, CENPF, CFD, CHEK2, CLC, CLDN18, COBLL1, COG5, COL1A2, COL3A1,
CREB3L1, CTSE, CX3CR1, CYP3A5, DAG1, DCPS, DDX21, DEFA4, DICER1, DIRAS3, DLK1, DYNC1H1, EGFR, EIF1AX, ELANE, ELAVL1, ENO1, EPRS1, ERH, ERLIN1, ESR1, FBL, FCGBP, FERMT1, FGFR3,
FUT4, FUT8, GABPB1, GALNT7, GAREM1, GJA1, GLIPR1, GMDS, GNAQ, GOLM1, GPX2, GRB14, GUCY1A1, HBB, HBD, HEPH, HMBS, HMGCS2, HMOX1, HMOX2, HNRNPAB, IARS1, ICMT, ID1, IFRD2,
IPO7, ITGA6, ITM2A, JCHAIN, JPT2, KIF1B, KLF6, KLK11, LARP4B, LARS1, LBR, LCN2, LGALS4, LMNB1, LMNB2, LOXL1, LPAR6, LRBA, LRRC17, LSM6, LSM7, LTF, LYPLA1, LYZ, MAP3K5,
MAP7, MAPK13, MATN2, ME1, MEX3D, MGLL, MMP14, MRPL12, MRPL24, MTA1, MTREX, MUC5AC, MYC, MYOF, NES, NHP2, NME4, NOLC1, NPM3, NUP37, OLFM4, PAICS, PAM, PAPOLA, PAX6,
PBX2, PDAP1, PITX1, PLBD1, PMS1, POLE2, POLR2I, PON2, PPA1, PPA2, PPARG, PPP2R5E, PPP3CA, PRKDC, PRMT1, PRSS2, PSMG1, PTGS2, PXDN, PYCR1, QDPR, RAB15, RAB25, RAB4A, RAD23B,
RCC1, RGS4, RHOBTB3, RIOX2, RNASE2, RNASE3, RPL22, RPS5, RTN1, S100A12, S100P, SCNN1A, SERPINA1, SERPINB1, SFRP1, SH3YL1, SLC38A1, SLC7A1, SLPI, SMARCC1, SORD, SORL1, SPARC, SPINK1, SPINT2,
SPTBN1, SRI, SRM, SRP72, STEAP1, SUMO3, SYNCRIP, TAF15, TAGLN2, TARBP1, TBC1D5, TCERG1, TCN1, TESC, TFF1, TFF2, TFF3, TGFBR2, THBS4, TKT, TLR4, TM9SF3, TMEM165, TMEM47, TNFSF4,
TPM1, TRAP1, TSEN2, TSPAN8, U2AF1, UCK2, UNC13B, USP14, VNN1, XIST, XRCC5, YWHAH
